Organism: Mus musculus
Source: Enrichr library RummaGEO DrugPerturbations 2025
Set type: genes differentially expressed after treatment with a drug or compound
Resource: https://rummageo.com/

Up-regulated or higher (1292):
Abca5, Abcg1, Abcg5, Abhd12, Abhd2, Abi2, Abi3, Abl1, Abl2, Ablim1, Abracl, Acbd3, Ace, Acot9, Acsl4, Acta2, Actb, Actn1, Actn4, Actr3, Acvr1b, Acvrl1, Adam10, Adam15, Adam19,
Adamts10, Adamts12, Adamts2, Adamts4, Adamts5, Adamts9, Adap1, Add2, Adgra2, Adgrg1, Adipor1, Adora3, Adprh, Adrb2, Aebp2, Afp, Aga, Agbl5, Agfg1, Aggf1, Agrn, Ajuba, Akt3, Aldh18a1, Aldh1b1,
Alg12, Alg8, Alkbh6, Amdhd2, Amot, Anapc2, Anapc4, Ank3, Ankrd11, Ankrd27, Ankrd6, Ano10, Ano6, Antxr2, Anxa1, Anxa2, Anxa3, Anxa4, Anxa5, Ap1b1, Ap1s1, Ap3b1, Apaf1, Apbb2, Apoc2,
App, Arfip1, Arhgap1, Arhgap11a, Arhgap18, Arhgap22, Arhgap25, Arhgap27, Arhgap31, Arhgdia, Arhgef2, Arhgef5, Arid1b, Arl4c, Armc10, Armcx1, Armcx2, Armcx4, Armcx6, Arpc1b, Arpc2, Arpc4, Arrb1, Dok1, Asah1,
Asah2, Asap1, Asxl1, Atic, Atp13a2, Atp5if1, Atp6v0d2, Atp7b, Atp8b2, Atxn10, AU040320, Avpi1, B3galt9, B4galt6, Baz1a, Bcl10, Bcl2, Bcl2l11, Bicc1, Birc5, Bmal2, Bmi1, Bmp2k, Bmp8b, Bptf,
Brd8, Bsg, Btbd3, Btc, Btg3, Bub1b, C1qtnf6, C2cd4c, C2cd5, Cacnb3, Cadm1, Cage1, Calm2, Calml4, Camk1, Cand2, Capg, Capn2, Capns1, Caprin2, Capzb, Card10, Caskin2, Casp2, Cav2,
Cavin1, Cavin2, Cbl, Cblb, Cc2d1a, Cc2d2a, Ccar2, Ccdc120, Ccdc146, Ccdc24, Ccdc34, Ccdc66, Ccdc71, Ccdc80, Ccdc88c, Cchcr1, Ccm2, Ccn2, Ccna2, Ccnb1, Ccnb2, Ccne1, Ccser2, Cct7, Cd14,
Cd151, Cd276, Cd2ap, Cd300a, Cd34, Cd63, Cd81, Cd9, Cd93, Cdc25a, Cdc42, Cdc42se2, Cdca4, Cdca7l, Cdh5, Cdin1, Cdk12, Cdk4, Cdk5rap2, Cdk6, Cdkl3, Cdkn1a, Cdkn2c, Cdkn3, Cdpf1,
Cdr2, Cdr2l, Cdyl, Cemip2, Cenpi, Cep112, Cep170, Cep170b, Cep192, Cep41, Cercam, Cerk, Cers6, Cfap157, Cgn, Cgref1, Ch25h, Champ1, Chid1, Chmp2b, Chmp4c, Chmp6, Chpf2, Chst14, Chst2,
Cilk1, Ckap2, Ckap2l, Clasp1, Clba1, Clcf1, Cldn1, Clec1a, Clec7a, Clic4, Clint1, Clip2, Clptm1l, Cltc, Clu, Clvs2, Cmtm3, Cnn2, Cntln, Col12a1, Col14a1, Col1a1, Col1a2, Col3a1, Col4a1,
Col4a2, Col5a1, Col5a2, Col6a3, Col8a1, Commd10, Copg1, Copz2, Coq8b, Coro1c, Coro7, Cpeb1, Creb3l2, Creb5, Crim1, Crtap, Csf2rb, Csnk1d, Csnk1e, Csrp1, Cstf2, Ctdsp2, Ctnna1, Ctps2, Ctsd,
Cttn, Cttnbp2nl, Cul7, Cul9, Cwc22, Cx3cr1, Cxadr, Cyb561, Cyb5r1, Cyfip1, Cyp20a1, Cystm1, Dab2ip, Dapk1, Dapp1, Dbn1, Dbndd2, Dcaf4, Dcaf7, Dcp1a, Dctd, Dctn1, Ddb1, Ddias, Ddit4,
Ddit4l, Ddr1, Ddx52, Dennd1b, Dennd3, Dennd5a, Desi2, Dgkd, Dgkz, Dhrs13, Dhx32, Dhx34, Diaph3, Dip2b, Disp1, Dlg5, Dlgap4, Dlgap5, Dll4, Dnajc10, Dnmt3a, Dnttip1, Dock1, Dock7, Dok4,
Dpf1, Drc4, Dsn1, Dtx3, Dtx4, Dusp4, Dynll1, Dysf, Dzip3, E2f3, Ecscr, Ect2, Eef1b2, Eeig2, Eepd1, Efcab9, Efl1, Efna4, Efnb1, Efnb2, Egr2, Ehd4, Ehmt2, Eid1, Eif2ak4,
Eif3f, Eif4g3, Eif6, Elapor1, Elmo2, Elovl1, Eml2, Enc1, Entpd2, Entpd7, Eogt, Epb41l2, Epn2, Epor, Eps15, Erlec1, Ern1, Ero1a, Erp29, Esm1, Esyt1, Ets1, Ets2, Etv5, Exoc2,
Exoc3l4, Exoc4, Ext1, Ezr, F11r, F2r, Fa2h, Faap20, Fam110c, Fam110d, Fam117a, Fam171a1, Fam241b, Fam81a, Fanci, Farp1, Fat1, Fat4, Fblim1, Fbln2, Fbln5, Fbn1, Fbxl14, Fbxw11, Fchsd1,
Fem1b, Fgd1, Fgfr2, Fhit, Fibp, Filip1l, Fkbp10, Fkbp1a, Fkbp9, Flna, Flnb, Flot1, Flot2, Flvcr2, Fmnl1, Fmnl2, Fmnl3, Fmo4, Fnbp1l, Fndc10, Fndc11, Fntb, Frmd4a, Frrs1, Fscn1,
Fstl1, Fto, Fubp1, Fundc1, Fus, Fzd6, Fzr1, Galnt10, Galnt15, Galnt18, Gars1, Gas2l1, Gask1b, Gfod1, Gfpt1, Ggct, Ggta1, Gins2, Gipc1, Git1, Git2, Gja5, Glb1, Glg1, Glipr1,
Glis3, Glmp, Gls, Gmip, Gna11, Gnai2, Gnb1, Gng12, Gnl3l, Golim4, Golm1, Golt1b, Gpat3, Gpnmb, Gpr39, Gprasp3, Gramd1b, Gramd4, Greb1l, Grk2, Grk3, Gss, Gtse1, Gyg1, Hacd4,
Hace1, Haus8, Heatr5a, Heg1, Hes1, Hexa, Hhipl2, Hip1, Hk1, Hltf, Hmgn1, Hmgn2, Hnf1b, Hnrnpa1, Hnrnpu, Homer3, Hs2st1, Hs6st2, Hsd17b13, Hsf2bp, Hspa12b, Hspa4l, Hspbap1, Hspg2, Icam1,
Idh2, Idua, Ifit2, Ifnar1, Ifngr1, Ifngr2, Ifnlr1, Ift122, Ift56, Igf2r, Igfbp3, Igfbp7, Ikbip, Ikbke, Il1rn, Il27, Il33, Il34, Inava, Inhbb, Inpp1, Insyn1, Ints1, Ints2, Intu,
Ipo4, Iqgap1, Isyna1, Itga1, Itga2, Itga3, Itga5, Itga6, Itga8, Itgad, Itgav, Itgax, Itgb1, Itgb5, Itih5, Itm2c, Itpkc, Itpr3, Itpripl2, Jazf1, Jcad, Jpt1, Jpt2, Jrk, Elk3,
Kcnj2, Kcnj8, Kcnmb1, Kctd10, Kctd17, Kctd3, Kdm1a, Kdm5a, Khdrbs1, KIAA1217, Kif18b, Mpp1, Kif20b, Kif3a, Kifc3, Klf6, Klf7, Klhdc2, Klhl13, Klhl26, Krt18, Krt222, Krt8, Ktn1, L3mbtl3, Lama2,
Lama4, Lama5, Lamc1, Lcn2, Ldb2, Leprot, Lgals3bp, Lgmn, Lhfpl1, Lig1, Limk2, Lims1, Lingo1, Lix1l, Lmna, Lpar2, Lpin3, Lpl, Lratd2, Lrp10, Lrp12, Lrr1, Lrrc59, Lrrc8b, Lrrc8d,
Lrrc8e, Lrrc9, Lrrk1, Ltbp3, Luzp1, Ly6d, Ly6e, Ly75, Lynx1, Lysmd2, Lyve1, Mad2l1, Maea, Mafk, Maged2, Mageh1, Mal2, Malt1, Man1c1, Man2b1, Man2b2, Map1b, Map1s, Map3k1, Map4,
Map4k4, Mapk7, Mapre1, Marcks, Marcksl1, Mark2, Mast2, Mast4, Mbip, Mbnl2, Mcam, Mcf2l, Mchr1, Mcl1, Mcm2, Mcm3, Mcm5, Mcm6, Mcrip1, Mcub, Mdfic, Med24, Mef2c, Megf6, Megf8,
Melk, Meltf, Meox1, Mest, Mettl27, Mfap2, Mfap3, Mfge8, Mfsd12, Mfsd6, Micall2, Micu1, Micu2, Mier2, Miga1, Mitf, Mki67, Mlkl, Mllt3, Mmp12, Mmp13, Mmp14, Mmp2, Mmrn2, Mob3a,
Morc4, Mov10, Mpzl1, Mrpl54, Msantd3, Msto1, Mta1, Mta3, Psap, Mthfd1l, Mthfsd, Mtmr11, Myadm, Mybbp1a, Mycbp2, Myh9, Myl12b, Myo10, Myo18a, Myo1c, Myo7b, Myo9b, Myof, N4bp1, Naa40,
Nagk, Naglu, Nap1l1, Natd1, Nav1, Nbdy, Nbea, Ncapg2, Nck2, Ndfip2, Necap2, Nedd4, Nedd9, Nek5, Nenf, Neurl1b, Nfkb1, Nfkb2, Nhsl1, Nhsl2, Niban1, Nid1, Nin, Nit1, Nkiras2,
Nol10, Nop58, Nopchap1, Nos2, Nostrin, Notch1, Notch3, Notch4, Nova2, Noxa1, Npat, Npc2, Npdc1, Nptn, Nrarp, Nrg4, Nsf, Nt5c3b, Nt5e, Ntn4, Nubp1, Nudt17, Nudt18, Numbl, Nup205,
Nup93, Nusap1, Nxpe4, Ocrl, Odr4, Ofd1, Olfml2b, Opalin, Ophn1, Orai2, Osbpl10, Osbpl3, Osgin1, Osmr, Otud7b, P2rx7, Pabpc1, Pacsin2, Pafah1b3, Pak1ip1, Pak2, Pakap, Palmd, Pard6b, Parp11,
Parp2, Parp4, Parp8, Parvg, Pawr, Pbxip1, Pcdh17, Pcsk5, Pdgfa, Pdgfb, Pdgfrb, Pdlim7, Pdp1, Pea15a, Peak1, Pecam1, Pepd, Pfdn1, Pfkfb4, Pfn1, Pgm1, Phactr2, Phc2, Pias1, Piezo1,
Pigh, Pign, Pigp, Pik3ap1, Pik3c2b, Pip5k1c, Pir, Pitpnm1, Pkhd1, Pkn1, Pak1, Pla1a, Plat, Plau, Plaur, Plch1, Pld1, Pld3, Plec, Plekha1, Plekhg1, Plekhg2, Plekhm2, Plin3, Plk2, Plk4,
Plpp2, Plpp5, Pls1, Plscr3, Plvap, Plxna1, Plxnb1, Plxnd1, Podxl, Pofut1, Poglut2, Pold4, Polm, Polr2e, Pomk, Postn, Ppcdc, Ppfibp1, Ppic, Ppl, Ppm1h, Ppp1r14b, Ppp1r18, Ppp1r9b, Ppp2r1a,
Ppp4r1, Ppt1, Prag1, Prc1, Prcp, Prdm1, Prelid1, Prelid2, Prelp, Mbp, Prickle2, Prkab1, Prkca, Prkcd, Prkd2, Prkx, Prr11, Prrc2c, Prrg4, Prss23, Cap1, Psd4, Psma1, Psmd8, Psph,
Ptchd1, Ptgr1, Ptk7, Ptp4a3, Ptpn12, Ptpn23, Ptpn9, Ptpre, Ptprs, Ptrh1, Pxdn, Pygb, Qser1, Qsox2, Rab31, Rab4a, Racgap1, Rad51b, Radx, Rai14, Ralb, Ralgapa1, Ralgds, Rap1gap2, Rap1gds1,
Rap2b, Rapgef2, Rasa2, Rasa3, Rasgrp2, Rassf1, Rbbp7, Rbck1, Rbl1, Rbms2, Rbp1, Rbpms, Rcan2, Rcan3, Rcn2, Reep5, Rell1, Rere, Rgl1, Rgs19, Rhbdd1, Rhbdf2, Rhebl1, Rhoc, Rhod,
Rhog, Ric8a, Rin1, Rnase12, Rnaseh2b, Rnf128, Rnf144a, Rnf38, Rnf40, Rnps1, Robo4, Rock2, Rogdi, Rpap3, Rpia, Rpl17, Rpl18, Rpl19, Rpl21, Rpl29, Rpl3, Rpl31, Rpl32, Rpl35, Rpl37a,
Rpl38, Rpl39, Rpl6, Rplp0, Rplp1, Rplp2, Rps10, Rps11, Rps13, Rps15, Rps27a, Rps6ka3, Rps6ka4, Rps6kc1, Rpsa, Rras, Rras2, Rundc3b, Runx2, S100a11, Sack1a, Sack1f, Sack1g, Sae1, Samd4,
Sars1, Scamp2, Scamp5, Sccpdh, Scn1b, Scn8a, Sdcbp, Sec24b, Sec31a, Sele, Selenon, Sema3f, Sema3g, Sema4b, Sema4d, Sema5a, Sema6a, Sema6b, Septin10, Septin11, Septin9, Serpinh1, Serpini1, Sesn2, Setx,
Sgo1, Spp1, Sgsh, Sgsm2, Sh3bp4, Sh3gl1, Sh3pxd2b, Sh3rf1, Sh3tc1, Shank2, Shc2, Shisa5, Shroom3, Sipa1, Siral2, Sirpa, Skil, Slamf9, Slc10a3, Slc16a1, Slc16a6, Slc25a37, Slc26a2, Slc30a4, Slc35f2,
Slc35f5, Slc35h1, Slc39a11, Slc39a13, Slc39a4, Slc43a2, Slc44a2, Slc44a3, Slc45a4, Slc48a1, Slc50a1, Slc6a6, Slc75a1, Slc7a1, Slc7a7, Slc9b2, Slx4, Smad2, Smad3, Smarcb1, Smc2, Smchd1, Smoc2, Smpd3, Smpdl3b,
Smtn, Smyd2, Snn, Sntb2, Snx12, Snx24, Snx5, Snx6, Socs5, Sorbs2, Sorl1, Sowahb, Sox17, Sox18, Sox4, Sox9, Spa17, Sparc, Spata13, Spc25, Spdl1, Specc1, Specc1l, Spindoc, Spink1,
Spint2, Spire2, Spmip3, Spred1, Spryd3, Sptan1, Sptbn1, Sptlc2, Src, Srd5a3, Add1, Srgap2, Srpx, Ssbp4, St3gal1, St3gal2, St6galnac4, St8sia1, St8sia4, Stam2, Stambpl1, Stat6, Stau2, Stc1, Rp2,
Stmn1, Stt3b, Sult2b1, Supt5, Swap70, Sybu, Syne1, Synj2, Synpo, Sytl2, Tab1, Taf1b, Tafa2, Tagln2, Tal1, Tanc1, Tasor2, Tax1bp3, Tbc1d1, Tbc1d24, Tc2n, Tcaf1, Tceal5, Tceal8, Tceal9,
Tcerg1, Tcf19, Tcf7l2, Tcn2, Tdrp, Tecpr1, Tes, Tgfa, Tgfb1, Tgfb2, Tgfbr1, Tgfbr2, Tgif1, Thbs1, Thbs2, Them6, Thsd7a, Timeless, Tjp2, Tjp3, Tln1, Tm4sf1, Tm4sf19, Tm4sf4, Tm9sf4,
Tmc5, Tmc6, Tmed3, Tmem106a, Tmem106c, Tmem150b, Tmem164, Tmem165, Tmem176a, Tmem176b, Tmem209, Tmem229b, Tmem263, Tmem268, Tmem37, Tmem43, Tmem51, Tmem62, Tmem86a, Tmem98, Tmem9b, Tmpo, Tmsb10, Tnc, Tnfaip1,
Tnfrsf10b, Tnfrsf1a, Tnpo2, Top2a, Tox2, Tpd52, Tpm1, Tpm3, Tpm4, Tpr, Tpra1, Tpst2, Traf3, Trib2, Trib3, Trim13, Trim44, Trim47, Trio, Trip6, Trp53, Trp53bp1, Tsc22d4, Tspan13, Tspan15,
Tspan6, Tspan9, Tspyl2, Tsr1, Ttc28, Ttc3, Ttc39a, Ttc5, Ttf2, Ttll12, Ttyh3, Tuba1a, Tuba1b, Tubb2a, Tubb4a, Tubb6, Tuft1, Tut4, Twf2, Uaca, Uap1l1, Ube2c, Uchl1, Ucp2, Ugp2,
Uhrf1, Unc119, Unc5b, Uprt, Usf1, Usp12, Usp18, Usp43, Utrn, Vangl1, Vars1, Vash1, Vasn, Vasp, Vav3, Vcl, Vcpkmt, Vegfc, Vezt, Vill, Vim, Vps26c, Vsig10, Vwf, Wasf2,
Washc5, Wdr1, Wdr6, Wfs1, Wnk1, Wwc2, Wwp2, Wwtr1, Xpo6, Ypel4, Ywhab, Ywhag, Ywhah, Zbtb4, Zc3hav1l, Zdhhc20, Zfat, Zfp280c, Zfp322a, Zfp365, Zfp366, Zfp37, Zfp518a, Zfp518b, Zfp532,
Zfp608, Zfp687, Zfp704, Zfp775, Zkscan8, Zmiz1, Zmym4, ZNF205, ZNF248, ZNF251, ZNF791, Zrsr2, Sp2, Zswim4, Zswim9

Down-regulated or lower (1142):
Aadac, Aadat, Aagab, Aamdc, Aars1, Aasdhppt, Aass, Aatk, Abcb10, Abcb11, Abcc6, Abcd3, Abcf2, Abhd15, Abhd6, Abi3bp, Ablim3, Abt1, Acaa2, Acad11, Acad8, Acadsb, Acadvl, Acbd5, Ackr4,
Aco1, Acot7, Acot8, Acox1, Acp3, Acsl1, Acss2, Actr6, Acvr2a, Acvr2b, Adamts13, Adat1, Adcyap1r1, Adgra3, Adh4, Adh5, Adh7, Adi1, Adipor2, Adk, Adra1d, Adtrp, Afmid, Agfg2, Aggf1,
Agmat, Agpat2, Ahcy, Aifm3, Ak3, Akap8, Akirin1, Alas2, Aldh16a1, Aldh2, Aldh4a1, Aldh6a1, Aldh7a1, Aldh8a1, Alkbh5, Als2, Amacr, Amfr, Ang, Angptl4, Ankrd33b, Ap3m1, Apba2, Apoa2, Apoc4,
Apoh, Apol6, Aptx, Aqp9, Arhgap42, Arhgap5, Arhgef26, Arhgef37, Arl13a, Arl6ip1, Armc1, Asb13, Asl, Aspa, Aspdh, Aspscr1, Ass1, Aste1, Atat1, Tat, Atg10, Atg101, Atg14, Atg16l1, Atg16l2, Atg3,
Atg7, Atg9a, Atosa, Atosb, Atp11c, Atp5mc1, Atp5mc3, Atp5mg, Atp5pd, Atp5pf, Atraid, Atrn, Atrnl1, Axin2, B4galnt3, Baat, Bag4, Banp, Bbox1, Bckdha, Bckdhb, Bco2, Bdnf, Bet1, Bfar,
Bhmt, Bmp10, Bmp5, Bnip3, Brap, Btbd1, C1ql4, C6, C8b, C8g, Ca1, Ca12, Ca14, Ca5a, Cables2, Cabyr, Cadm4, Capn8, Ca3, Casd1, Casp14, Cbs, Ccbe1, Ccdc107, Ccdc157,
Ccnf, Ccp110, Ccs, Cdadc1, Cdc37l1, Cdh2, Cdo1, Cebpa, Cebpb, Celf2, Cep43, Cep68, Cep97, CES3, Cfap53, Cfap68, Cfap97, Chac2, Chchd10, Chchd2, Chchd7, Chd3, Chic1, Chordc1, Chpt1,
Chrna2, Chrnb2, Chuk, Ciao1, Ciao3, Cib2, Cideb, Clcc1, Clcn2, Cldn12, Cldnd1, Clpp, Clstn3, Cluh, Cmbl, Cmc2, Cmtm6, Cmtm8, Cnfn, Cnksr2, Cnnm4, Coa5, Coasy, Col13a1, Col27a1,
Col5a3, Comt, Coq10a, Coq10b, Coq5, Cox16, Cox6c, Cox7a2, Cox7b, Cox7c, Cpa4, Cpa6, Cpeb2, Cpox, Cps1, Cpsf4, Cpsf4l, Cpt2, Crem, Crip2, Crtc2, Cry2, Crybg3, Crygn, Cs,
Cse1l, Csrnp1, Csrp3, Scp2, Cth, Ctsh, Ctxn3, Cul4a, Cwf19l1, Cxcl12, Cyb5a, Cyb5b, Cyc1, Cyp19a1, Cyp27a1, Cyp2e1, Cyp2r1, Cyp4v3, Cyp7a1, Cyp7b1, Cyp8b1, Cyth1, Dact1, Dbi, Dcaf11,
Dcaf8, Dct, Dcun1d1, Dcun1d2, Dcxr, Ddhd1, Ddrgk1, Ddt, Ddx3x, Decr2, Depdc7, Deptor, Desi1, Dexi, Dhdh, Dhodh, Dhrs1, Dhtkd1, Dio1, Dkk4, Dlat, Dmac2, Dmgdh, Dna2, Dnajb4,
Dnajc11, Dnmbp, Dpm1, Dpp4, Dpy19l1, Dpy19l3, Dpyd, Drc8, Dtd2, Dusp28, Eaf2, Ebp, Ebpl, Ece1, Ech1, Echdc2, Eci2, Ecm1, Ecsit, Ednra, Edrf1, Eea1, Efemp1, Ei24, Eif2b4,
EIF2S3, Elmod3, Elovl3, Emc6, Emc7, Enho, Enpep, Eny2, Ephx2, Etfa, Etfdh, Etnk2, Eva1a, Extl1, F10, Faah, Fah, Fahd1, Fam107b, Fam167a, Fam174b, Fam193b, Fam47e, Fam89a, Fancl,
Farp2, Fastkd1, Fastkd5, Fbf1, Fbp1, Fbxo3, Fbxo30, Fbxo33, Fbxo9, Fcgrt, Fdx1, Fev, Fgd4, Fgf10, fh, Fhod3, Fitm1, Fitm2, Fkbp4, Fkbp8, Fmc1, Fn3k, Fnip1, Foxn3, Foxo3,
Foxred1, Fpgs, Fra10ac1, Fstl5, Ftsj1, Fuom, Fxn, Fxyd1, Rufy3, Fzd8, G6pc1, Gabrq, Gadd45g, Galm, Gas1, Gba2, Gcat, Gcdh, Gdap1, Gdf10, Gdf2, Gemin2, Gfm1, Ggact, Ghrl,
Gid4, Glo1, Glra3, Glrx2, Gls2, Glul, Glyctk, Gmps, Gna14, Gne, Gnmt, Got2, Gp1ba, Gpat2, Gpat4, Gpd1l, Gpd2, Gphn, Gpld1, Gpr137, Gramd2b, Grid1, Grik5, Grm8, Grpel1,
Grsf1, Grtp1, Gsk3a, Gstk1, Gstz1, Gtpbp10, Gulp1, H6pd, Haao, Hacl1, Hagh, Hal, Hamp, Hand2, Hars2, Haus4, Hbs1l, Hcrtr2, Hddc3, Hebp1, Heca, Hdc, Hectd3, Helb, Hes6, Hexim1,
Hgd, Hhip, Hibadh, Higd1a, Hint2, Hipk3, Hmgcs2, Hmgn5, Hnrnph2, Hnrnph3, Homer2, Hook3, Hpd, Hrnr, Hsd11b1, Hsd17b10, Hsd17b11, Hsd17b4, Hsd17b8, Hsd3b7, Hspb6, Hspb8, Hyal1, Hykk, Iah1,
Ice2, Idh1, Idh3a, Ido2, Igf1, Igfals, Igip, Il12rb1, Il18, Il1rap, Immp2l, Inmt, Ino80b, Ints13, Iqgap2, Ireb2, Irf3, Irx1, Isca2, Islr, Isoc1, Itch, Itm2a, Ivd, Jakmip3,
Jtb, Kalrn, Kansl1l, Kbtbd7, Kcnb1, Kcnj6, Kcnk10, Kcnk5, Kcnn2, Kctd15, Khdrbs3, Khk, KIAA0040, KIAA1143, Kifc2, Klf15, Klf9, Klhdc3, Klhl21, Klhl7, Klkb1, Kmo, Kmt2c, Kpna1, Kpna6,
Krtdap, Kyat3, Kynu, L2hgdh, L3hypdh, Lactb, Lactb2, Lama3, Lamp2, Lap3, Larp1b, Larp4, Lcat, Ldah, Dld, Leap2, Letm1, Letmd1, Lgals4, Lgals9, Lgr4, Lgr5, Lhpp, Lias, Lin7a,
Lipc, Lipe, Lipg, Lman2, Lmbrd2, Lpin2, Lrrn4, Lrit1, Lrit2, Lrp1, Lrp2, Lrrc15, Lrrc28, Lrtm1, Lsm6, Luc7l, Lurap1l, Lypd3, Lypla1, Lzts3, Macrod1, Madd, Mafb, Magix, Mamdc2,
Man1a, Maob, Map1lc3a, Map3k15, Gck, Gckr, Mapda, Mapk4, Mapkapk5, Marchf2, Marchf6, Marf1, Masp1, Masp2, Mast3, Mat1a, Mavs, Mbd1, Mbl2, Mcat, Mcc, Mccc2, Mcm10, Mcrip2, Mcts2,
Mcur1, Mdh1, Me3, Hgf, Mettl26, Mettl5, Mettl8, Mfhas1, Mfn1, Mfsd2a, Mgll, Mgst1, Mief1, Mief2, Mier3, Miga2, Mims2, Mindy3, Mix23, Mkks, Mkln1, Mlxipl, Mlycd, Mmaa, Mmgt1,
Mmut, Mob1b, Mocs1, Mosmo, Mospd3, Mpdz, Mpst, Mrpl1, Mrpl15, Mrpl2, Mrpl38, Mrpl39, Mrpl47, Mrpl49, Mrpl53, Mrps10, Mrps22, Mrps31, Mrps35, Mrps5, Msh3, Msra, Msrb1, Mtarc2, Mtch2,
Mterf3, Mtfp1, Mtfr1, Mtfr1l, Mthfd1, Mtif3, Mtmr10, Mtmr4, Mtrf1l, Mtus1, Mtx2, Mxi1, Myh8, Myo1b, N4bp2, Naa60, Naa80, Nacc2, Nadk2, Nalf2, Naprt, Narf, Nars2, Nasp, Ncam2,
Ncbp3, Ncoa4, Ndfip1, Ndrg2, Ndst1, Ndufa11, Ndufa5, Ndufa6, Ndufa9, Ndufaf1, Ndufaf4, Ndufaf6, Ndufb1, Ndufb10, Ndufb11, Ndufb2, Ndufb6, Ndufb9, Ndufs6, Ndufs8, Necab1, Nfix, Nfu1, Nfyb, Ngdn,
Ngly1, Nipsnap1, Nkx6-1, Nlrp6, Nnmt, Nom1, Nop10, Notum, Nox4, Npr2, Npr3, Nprl2, Nqo2, Nr1h4, Nr1i3, Tec, Nrp1, Nsd3, Nsmce4a, Nsun2, Ntm, Ntn1, Nucks1, Nudt7, Nxpe2,
Nxt2, Oaf, Oard1, Oat, Oaz1, Odad3, Ogfod2, Ogfrl1, Ogn, Olig1, Onecut2, Opa1, Optn, Ormdl1, Osbpl1a, Osbpl8, Osgepl1, Otc, Otulin, Oxnad1, Oxsr1, P2ry1, P2ry4, Pabpc5, Pah,
Pam16, Pank1, Pank3, Paox, Papln, Paqr7, Parva, Pcca, Pccb, Pck1, Pcmtd1, Pcmtd2, Pcnx2, Pcyt2, Pde3b, Pde8a, Pdhb, Pdilt, Pdk1, Pdp2, Pdpn, Pecr, Pemt, Pet117, Pex11b,
Pex16, Pex26, Pex39, Pex5, Pex6, Pgap1, Pgm1, Pgm5, Pgpep1, Phkg2, Phlda1, Phospho2, Phtf2, Phyh, Pigr, Pim2, Pim3, Pipox, Pithd1, Pja1, Pkdrej, Plbd1, Plcxd2, Plekha6, Plin5,
Plk3, Plpbp, Pls3, Pm20d1, Pnisr, Pnldc1, Pnpla6, Pnpla8, Polb, Pole4, Polg2, Polr2b, Polr2i, Pon1, Pou2af2, Ppat, Ppm1k, Ppp1r12b, Ppp1r37, Ppp1r9a, Ppp2r1b, Ppp2r5a, Ppp4r3a, Ppp6r2, Pptc7,
Pradc1, Prkag3, Prkar2a, Prmt9, Proca1, Prodh, Prpf4, Prpf8, Prr14, Prss53, Psenen, Pskh1, Psma1, Psma2, Psmb3, Psmb7, Psmc1, Psmd2, Psmd9, Ptdss1, Pten, Ptgis, Ptgr2, Ptms, Ptprd,
Ptprt, Pts, Pxmp2, Pxmp4, Pygl, Pyurf, Qdpr, Rab17, Rab9, Rabac1, Rabggta, Ranbp10, Ranbp3l, Ranbp6, Rap2a, Rassf7, Rb1cc1, Rbbp4, Rbks, Rbl2, Rbpms2, Rc3h1, Rdh16, Reck, Repin1,
Retreg2, Retsat, Rfx4, Rgn, Rhot1, Rlf, Rmc1, Rmdn2, Rmnd5a, Rnase4, Rnaseh2c, Rnf139, Rnf167, Rnf170, Rnf217, Rnf4, Rnf5, Rpain, Rpe, Rpp40, Rprd1a, Rps6kb1, Rspo3, Rspry1, Rsrc1,
Rtp3, Saraf, Sardh, Scarb2, Scnn1a, Scrn3, Sdha, Sdhb, Sdhd, Sdr9c7, Sec14l2, Sec16b, Selenoi, Selenoo, Sema4g, Sephs2, Sepsecs, Serpinc1, Serpine2, Serpinf1, Sertm2, Setdb2, Sp5, Sfxn5, Sgf29,
Sgms2, Sgpp1, Shh, Shld1, Shpk, Shprh, Shroom1, Sik2, Sirt3, Sirt7, Slc10a1, Slc12a2, Slc12a7, Slc15a5, Slc16a10, Slc17a2, Slc17a5, Slc17a8, Slc1a2, Slc22a3, Slc22a7, Slc25a13, Slc25a15, Slc25a16, Slc25a20,
Slc25a21, Slc25a22, Slc25a23, Slc25a25, Slc25a32, Slc25a34, Slc25a42, Slc25a45, Slc25a46, Slc25a51, Slc26a1, Slc27a2, Slc27a5, Slc29a1, Slc2a2, Slc30a10, Slc33a2, Slc35a3, SLC35E2B, Slc35e3, Slc38a3, Slc38a4, Slc49a4, Slc71a2, SLCO1B3,
Slco2b1, Smarcc2, Smarcd2, Smim26, Smim36, Snap47, Sned1, Snrnp48, Snrpd3, Sntg2, Socs4, Sod1, Sod2, Sord, Sos1, Sox6, Spata22, Spata2l, Spc24, Spop, Spryd7, Srd5a1, Srgap3, Srr, Srsf4,
Ss18l2, Stard10, Stard5, Stard7, Steep1, Stk11, Stmp1, Stx17, Stx1b, Sucla2, Sugct, Sult1b1, Suox, Surf1, Susd4, Syne2, Syt3, Tada1, Tada2b, Tapt1, Tars1, Tasor, Me1, Tdo2, Tedc2,
Tesk2, Tfam, Tfdp2, Tfpi2, Tfr2, Tgds, Tgfbrap1, Them4, Thtpa, Timm9, Tinagl1, Tinf2, Tlcd2, Tle2, Tle5, Tln2, Tlr5, Tm2d2, Tm7sf2, Tmem106b, Tmem147, Tmem183a, Tmem19, Tmem219, Tmem243,
Tmem25, Tmem250, Tmem254, Tmem256, Tmem260, Tmem69, Tmem86b, Tmem8b, Tmie, Tmprss6, Tmt1b, Tmx4, Top1, Topors, Tpbgl, Tpcn1, Tprkb, Traf6, Trappc13, Trhde, Trip4, Trmt10c, Trp53inp2, Trpm7, Trub1,
Tshz1, Tspan12, Tspyl4, Ttc36, Ttc39b, Ttc39c, Ttc7b, Tusc2, Txlng, Txndc15, Txnrd2, Txnrd3, Tymp, U2af1, Ubac1, Ube2w, Ube3a, Ube3c, Ube4a, Ubp1, Ubr3, Ubr5, Ubxn2a, Uchl5, Uck1,
Ugt3a1, Ulk2, Upb1, Upk1b, Upk3b, Upp2, Uqcrb, Uqcrc2, Uqcrq, Urad, Urod, Usp2, Usp38, Usp46, Vipr1, Vkorc1, Vma21, Vmo1, Vps37a, Vps54, Wbp1l, Wbp2, Wdcp, Wdr12, Wdr45b,
Wdr7, Wdr91, Wdtc1, Wfdc1, Whr1, Wipi2, Wnt2, Wnt2b, Wrap53, Wt1, Xiap, Xpnpep3, Xrcc6, Ythdf3, Zbtb33, Zbtb40, Zbtb44, Zc3h8, Zfand2b, Zfand4, Zfp24, Zfp276, Zfp318, Zfp354b, Zfp367,
Zfp410, Zfp445, Zfp574, Zfp639, Zfp91, Zfpm1, Zfyve1, Zkscan5, Zkscan7, ZNF221, ZNF597, Znrf1, Znrf3, Zxdc, Zzef1

Gene list: GSE199899 3 V 0 DIETHYLNITROSAMINE MOUSE
Study: GSE199899
